Organism: Homo sapiens
Source: Harmonizome dataset Tahoe Therapeutics Tahoe 100M Perturbation Atlas
Set type: drug perturbation
Association: gene-drug perturbation associations by differential expression of gene following drug perturbation
Measurement: gene expression by RNA-seq

Increased expression (100):
- SERPINE1 (serpin family E member 1)
- GPRC5A (G protein-coupled receptor class C group 5 member A)
- P4HB (prolyl 4-hydroxylase subunit beta)
- CXCL8 (C-X-C motif chemokine ligand 8)
- AKAP12 (A-kinase anchoring protein 12)
- NAMPT (nicotinamide phosphoribosyltransferase)
- NAV2 (neuron navigator 2)
- SDK1 (sidekick cell adhesion molecule 1)
- IGFBP3 (insulin like growth factor binding protein 3)
- VEGFA (vascular endothelial growth factor A)
- AGAP1 (ArfGAP with GTPase domain, ankyrin repeat and PH domain 1)
- SMAD3 (SMAD family member 3)
- EFNA5 (ephrin A5)
- NDRG1 (N-myc downstream regulated 1)
- DOCK5 (dedicator of cytokinesis 5)
- PCBP2 (poly(rC) binding protein 2)
- ITPR1 (inositol 1,4,5-trisphosphate receptor type 1)
- TMSB10 (thymosin beta 10)
- MTSS1 (MTSS I-BAR domain containing 1)
- GOLGA4 (golgin A4)
- FAM13A (family with sequence similarity 13 member A)
- CDH13 (cadherin 13)
- MEF2A (myocyte enhancer factor 2A)
- TRIO (trio Rho guanine nucleotide exchange factor)
- LRRFIP1 (LRR binding FLII interacting protein 1)
- CDCP1 (CUB domain containing protein 1)
- JARID2 (jumonji and AT-rich interaction domain containing 2)
- ADM (adrenomedullin)
- ZNF292 (zinc finger protein 292)
- GRB10 (growth factor receptor bound protein 10)
- SRRM2 (serine/arginine repetitive matrix 2)
- PFKP (phosphofructokinase, platelet)
- ENO2 (enolase 2)
- MT2A (metallothionein 2A)
- YEATS2 (YEATS domain containing 2)
- FAM20C (FAM20C golgi associated secretory pathway kinase)
- ESYT2 (extended synaptotagmin 2)
- IL1B (interleukin 1 beta)
- NGLY1 (N-glycanase 1)
- TMEM165 (transmembrane protein 165)
- FLNB (filamin B)
- KDM2A (lysine demethylase 2A)
- PIAS2 (protein inhibitor of activated STAT 2)
- TTC3 (tetratricopeptide repeat domain 3)
- RERE (arginine-glutamic acid dipeptide repeats)
- MCL1 (MCL1 apoptosis regulator, BCL2 family member)
- AMPD3 (adenosine monophosphate deaminase 3)
- RABGEF1 (RAB guanine nucleotide exchange factor 1)
- RUNX1 (RUNX family transcription factor 1)
- UBA6 (ubiquitin like modifier activating enzyme 6)
- GALNT18 (polypeptide N-acetylgalactosaminyltransferase 18)
- ANGPTL4 (angiopoietin like 4)
- PRELID2 (PRELI domain containing 2)
- PYGL (glycogen phosphorylase L)
- GBE1 (1,4-alpha-glucan branching enzyme 1)
- ZNF638 (zinc finger protein 638)
- MRPS6 (mitochondrial ribosomal protein S6)
- GFPT1 (glutamine--fructose-6-phosphate transaminase 1)
- CEP250 (centrosomal protein 250)
- AKAP13 (A-kinase anchoring protein 13)
- APBB2 (amyloid beta precursor protein binding family B member 2)
- EGFR (epidermal growth factor receptor)
- NPAS2 (neuronal PAS domain protein 2)
- RPS6 (ribosomal protein S6)
- PTK2 (protein tyrosine kinase 2)
- KTN1 (kinectin 1)
- COL7A1 (collagen type VII alpha 1 chain)
- ZNRF1 (zinc and ring finger 1)
- TNFAIP8 (TNF alpha induced protein 8)
- UBE2E2 (ubiquitin conjugating enzyme E2 E2)
- KCNMA1 (potassium calcium-activated channel subfamily M alpha 1)
- LRRC8C (leucine rich repeat containing 8 VRAC subunit C)
- HLA-B (major histocompatibility complex, class I, B)
- MAP2K1 (mitogen-activated protein kinase kinase 1)
- KANSL1 (KAT8 regulatory NSL complex subunit 1)
- SLC41A2 (solute carrier family 41 member 2)
- P4HA1 (prolyl 4-hydroxylase subunit alpha 1)
- SETD5 (SET domain containing 5)
- SLC6A6 (solute carrier family 6 member 6)
- PAG1 (phosphoprotein membrane anchor with glycosphingolipid microdomains 1)
- SEPTIN9 (septin 9)
- SHB (SH2 domain containing adaptor protein B)
- OPTN (optineurin)
- RBMS3 (RNA binding motif single stranded interacting protein 3)
- RUNX2 (RUNX family transcription factor 2)
- MAML3 (mastermind like transcriptional coactivator 3)
- LIMCH1 (LIM and calponin homology domains 1)
- CALU (calumenin)
- PFKFB3 (6-phosphofructo-2-kinase/fructose-2,6-biphosphatase 3)
- ANKRD11 (ankyrin repeat domain 11)
- UACA (uveal autoantigen with coiled-coil domains and ankyrin repeats)
- BACE2 (beta-secretase 2)
- HIVEP2 (HIVEP zinc finger 2)
- CNOT12 (CCR4-NOT transcription complex subunit 12)
- PLOD2 (procollagen-lysine,2-oxoglutarate 5-dioxygenase 2)
- LRBA (LPS responsive beige-like anchor protein)
- ADD3 (adducin 3)
- TGM2 (transglutaminase 2)
- FAM219A (family with sequence similarity 219 member A)
- NHSL1 (NHS like 1)

Decreased expression (100):
HSPA5 GAPDH CD44 CD55 GLCCI1 FN1 NTN4 LOX NCOA7 TFPI PALM2AKAP2 VCL SAMD9 MYC KDM3A KYNU VIM ELL2 ZNF804A ZSWIM6 ARHGAP5 OSMR TNNC1 NHS ABL2
SYT1 ARIH1 EXT1 DPYD FTL MBNL1 SLC38A1 NIPBL SEMA3A AADAC GFPT2 S100A6 HIF1A IER3 SP100 FTH1 RIGI ITGB1 LMAN1 PDLIM5 IL1R1 RPLP1 RASAL2 NUMB KSR1
VDAC1 GLIPR1 SOD2 PNPT1 NEDD4L FHL2 HMGA2 MECOM GNAS COL12A1 ERN1 FBXO11 HSPD1 COXFA4L3 PALLD MKLN1 NF1 CACNA2D1 STK38L FNDC3A STAT1 RAB10 TMSB4X HS2ST1 STK17A
RICTOR EPHA4 GAREM1 TAF1D GLIS3 PDE4D RBM39 EDIL3 CSGALNACT1 ZNF644 MX2 NLK ARHGAP42 YBX1 MAP1B ARL6IP1 STRN3 DNAJC1 HSP90AB1 MYO10 GRIK5 BRAF TCF12 TKT PNRC1

Gene list: Berbamine_NCI-H1792
Berbamine perturbation in NCI-H1792 cell line (Tahoe Therapeutics)
